Organism: Homo sapiens
Source: Enrichr library LINCS L1000 Chem Pert
Set type: genes differentially expressed after treatment with a drug or compound
Resource: https://clue.io/

Up-regulated or higher (132):
AAK1 AASS ACTB ACTL8 ADAMTS7 ADCYAP1 ADH5 AGO2 AGRN ALDH1A3 ALG8 AMZ2 ANK1 ANKRD10 AP2S1 APEH APOE AQP1 ARFGAP1 ARHGAP28 ARHGEF15 ATP6V0E2 AURKA BATF BBX
BCLAF1 BHLHE40 BIN2 BSPRY C11orf71 C5 CBFA2T2 CBLL1 CCDC59 CCL25 CCND1 CDC27 CDH3 CHD8 CLEC16A CNOT8 COIL COPZ2 CTF1 CYP1A2 DDX18 DICER1 DNTTIP2 DSG2 ELAC2
EPS8 ESR1 EZH2 FBXL12 FOXC2 FOXM1 GABRB3 GLP2R GPR22 GPR65 GTF2E2 HDGFL3 HEBP1 HEMK1 HLF HLTF HNF4G HOMER2 HSP90B1 HSPH1 HUS1 IGHM ITGB3 ITIH3 ITPR1
JPT2 KIF5C KLHL21 LAMB4 LAP3 LILRB3 MAN2B1 MAOA MELK MNAT1 MPC2 NOSIP NOTCH1 NPBWR2 NPEPL1 NPHP4 NPTN NPTX1 NR2F6 NREP P4HA2 PDE4A PHGDH PIP4K2C PLCB3
PMP22 PMPCA PNLIPRP2 POLD4 PRCP PRKAR1A PRKAR1B PRPF18 PTK2B RAD50 RARB REEP4 REEP5 RHOV RITA1 RNF34 RPA1 SMNDC1 SMYD3 SORBS3 SOX11 ST3GAL6 STIMATE TAF1A TCERG1
TGFB2 UBE2C UBQLN2 UTP14A VAV3 ZNF512B ZNF586

Down-regulated or lower (53):
ACSBG1, ADCK2, ADCY9, ALDH1A2, APMAP, APOA1, B4GALT1, BAHCC1, BBIP1, BCAR3, BCL6, BRD3OS, CACNA1I, CALD1, CALM1, CASKIN2, CCR1, CD27, CENPM, CEP97, CNOT4, COBLL1, COPE, COPS7B, COPS8,
COPZ1, CSGALNACT2, CYB5R2, DHRS2, DPM3, EBP, EGFR, ENOPH1, ETF1, GAB2, GNS, GUF1, HROB, IDH3G, IGF2R, INPP1, LINC01565, LSR, MIR9-1HG, NMT1, NUP188, OR10J1, PRKCI, RNMT, RPS16,
STAT5B, TMEM230, ZNF821

Gene list: CPC014 A375 6H-BRD-A59145032-10.0
